Organism: Homo sapiens
Source: CM4AI KOLF21J CRISPRi Gene Perturbation Atlas, Harmonizome

Up-regulated genes (211):
ACOT2, ADGRF4, ADGRF5, ADRA1B, ADRB2, AHSA1, AKAP1, AKNAD1, ANKRD2, APOA1, AWAT1, AXIN2, B4GALNT2, C10orf95, C1GALT1C1L, C7orf57, C8B, C8orf48, CABCOCO1, CABP5, CALML3, CAPN8, CCDC13, CCDC177, CCM2,
CD48, CD5L, CD8B, CDK5R2, CDKN2B, CENPM, CETN2, CFAP107, CFAP47, CFAP54, CFI, CHRD, CIB2, CIB3, CIMIP4, CLDN20, CLEC12A, CNTD1, COL19A1, CRIPT, CST7, CTDSPL2, CYP2A6, DEFB4A, DEUP1,
DLL4, DLX4, DMP1, DNALI1, EBF3, EFNA3, EFS, EIF4G1, ERICH6B, FAM227A, FRG2C, FUT5, GASK1B, GATA2, GDF7, GLT6D1, GLUD2, GLYATL1B, GML, GOLGA7B, GOLGA8N, GPR149, GPR4, GPR61, GPR62,
GPR65, GRAP, GTF2H4, GUCY2F, H3C15, HCRTR2, HELT, HEPN1, HK3, HLX, HNF4A, HPGDS, INTS1, IRAG2, KCNA3, KCNA5, KCNA6, KCNA7, KLF2, KNG1, KRT81, KRTAP13-4, KRTAP5-9, LCN2, LGALS7B,
LHFPL7, LOC124903233, LRRC71, LTB4R2, LTBP2, MAGED4, MAGIX, MARCHF2, MBD3L3, MMP12, MRC1, MROH8, MS4A2, MS4A4E, MSX2, MYBPHL, MYEOV, MYF6, MYL4, NAA11, NAPSA, NDUFA8, NELL2, NEO1, NLRP6,
NOSIP, NPBWR1, NPRL2, NR1I3, OR13A1, OR2AT4, OR2I1, OR4F17, OR51A7, OR52E8, OR6N1, OR8D4, OSBPL3, OTC, PARP3, PAX9, PCDHGA7, PGA5, PGC, PHPT1, PIN1, PITPNM3, PLA2G4D, PLEC, PLEKHG7,
PMCH, PPBP, PPP1R27, PRAP1, PRLHR, PSORS1C1, PTGER2, PTGS2, PTP4A1, QARS1, RGS11, RNASE9, ROPN1, RTN4, S100A1, SEMA6A, SIGLEC9, SLA2, SLC17A8, SLC22A16, SLC7A13, SLCO2B1, SNX6, SOX21, SUGCT,
SYNGR4, TAF9B, TBC1D10C, TBC1D3L, TBPL2, TBX5, TDRD9, TEKT5, TEN1, TERB1, TEX52, TF, TGM7, TKTL1, TLR6, TM4SF19, TMEM121, TMEM184A, TMPPE, TMPRSS13, TRIM56, TRPV2, TRPV5, TSPAN1, TUBA3D,
TXLNB, UMODL1, VWA5B2, WFDC13, ZC2HC1B, ZC3H10, ZFAND2B, ZIC4, ZMAT1, ZNF181, ZNF200

Silenced gene: KLHDC3
